Organism: Homo sapiens
Source: Enrichr library LINCS L1000 Chem Pert
Set type: genes differentially expressed after treatment with a drug or compound
Resource: https://clue.io/

Up-regulated or higher (34):
- CHPT1 (choline phosphotransferase 1)
- PGD (phosphogluconate dehydrogenase)
- NPR3 (natriuretic peptide receptor 3)
- EFHD1 (EF-hand domain family member D1)
- RPS4Y1 (ribosomal protein S4 Y-linked 1)
- AKR1C2 (aldo-keto reductase family 1 member C2)
- ID2 (inhibitor of DNA binding 2)
- CDKN1B (cyclin dependent kinase inhibitor 1B)
- MAP7 (microtubule associated protein 7)
- VCAM1 (vascular cell adhesion molecule 1)
- OSR2 (odd-skipped related transciption factor 2)
- RAD23B (RAD23 nucleotide excision repair protein B)
- NREP (neuronal regeneration related protein)
- TCF4 (transcription factor 4)
- CHI3L2 (chitinase 3 like 2)
- AKR1B10 (aldo-keto reductase family 1 member B10)
- HERPUD1 (homocysteine inducible ER protein with ubiquitin like domain 1)
- AKR1C3 (aldo-keto reductase family 1 member C3)
- TSC22D3 (TSC22 domain family member 3)
- AKR1C1 (aldo-keto reductase family 1 member C1)
- PIR (pirin)
- MATN2 (matrilin 2)
- TPD52L1 (TPD52 like 1)
- NUPR1 (nuclear protein 1, transcriptional regulator)
- MAP3K5 (mitogen-activated protein kinase kinase kinase 5)
- KIF14 (kinesin family member 14)
- TMT1A (thiol methyltransferase 1A)
- ITM2A (integral membrane protein 2A)
- GAS1 (growth arrest specific 1)
- PAPSS2 (3'-phosphoadenosine 5'-phosphosulfate synthase 2)
- GJA1 (gap junction protein alpha 1)
- DDX3Y (DEAD-box helicase 3 Y-linked)
- PSPH (phosphoserine phosphatase)
- VAV3 (vav guanine nucleotide exchange factor 3)

Down-regulated or lower (68):
HMGA2 DKK1 CTSC CXCL8 MAGEA3 SDC4 LIF COA1 EGR3 PHLDA1 HBEGF AKAP12 FOSL1 AREG ZFP36L1 CEACAM6 SLC20A1 BCL3 KDM6B DUSP6 F3 MAFF LDLR JUN ITGA3
RNF128 EMP1 NRN1 HBB FHL2 SMURF2 PLAU CCND1 IER3 PLAUR TNFRSF12A STX1A TGFBR2 NT5E SORL1 BAG3 SPRY2 IER2 TGFA ODC1 XIST ARHGEF2 BHLHE40 EPHA2 PPRC1
ETV5 DUSP4 NOP16 ZYX EGR1 ELK3 PHLDA2 GADD45B CCN1 F2RL1 EREG SPRY4 DUSP5 EIF5A ADORA2B ENC1 MYC MT1G

Set: LJP005 MCF10A 3H-erlotinib-1.11
